Organism: Homo sapiens
Source: Harmonizome dataset LINCS L1000 CMAP Signatures of Differentially Expressed Genes for Small Molecules
Set type: small molecule perturbation
Association: gene-small molecule associations by differential expression of gene following small molecule perturbation
Measurement: gene expression by L1000 assay

Increased expression (31):
MDFIC NPR3 EFEMP1 EPHB2 RHOBTB3 ZNF185 KRT19 ZNF586 ABLIM1 RGCC MDK ALDH5A1 TPBG TACSTD2 1060P11.3 GJA1 WFDC2 TXNIP AHNAK ID4 KLF2 C6orf62 PEG10 EZR ID3
PLAU TMT1A TFPI CCN2 EMP1 APLP2

Decreased expression (56):
- HSPH1 (heat shock protein family H (Hsp110) member 1)
- IL1R2 (interleukin 1 receptor type 2)
- SEC23B (SEC23 homolog B, COPII component)
- DTL (denticleless E3 ubiquitin protein ligase adapter)
- MSMO1 (methylsterol monooxygenase 1)
- RETREG1 (reticulophagy regulator 1)
- STAB1 (stabilin 1)
- PLCB4 (phospholipase C beta 4)
- TYMS (thymidylate synthetase)
- TXNDC9 (thioredoxin domain containing 9)
- RRBP1 (ribosome binding protein 1)
- PLIN2 (perilipin 2)
- TRAPPC3 (trafficking protein particle complex subunit 3)
- PRNP (prion protein (Kanno blood group))
- TNFAIP6 (TNF alpha induced protein 6)
- ESF1 (ESF1 nucleolar pre-rRNA processing protein)
- PANK2 (pantothenate kinase 2)
- DHCR24 (24-dehydrocholesterol reductase)
- RGS2 (regulator of G protein signaling 2)
- JAG1 (jagged canonical Notch ligand 1)
- CHGB (chromogranin B)
- GPX3 (glutathione peroxidase 3)
- NXT1 (nuclear transport factor 2 like export factor 1)
- IDH3B (isocitrate dehydrogenase (NAD(+)) 3 non-catalytic subunit beta)
- NELL2 (neural EGFL like 2)
- MCM6 (minichromosome maintenance complex component 6)
- LAPTM4B (lysosomal protein transmembrane 4 beta)
- TMEM45A (transmembrane protein 45A)
- FN1 (fibronectin 1)
- EREG (epiregulin)
- CDK2AP1 (cyclin dependent kinase 2 associated protein 1)
- MKKS (MKKS centrosomal shuttling protein)
- PCNA (proliferating cell nuclear antigen)
- FERMT1 (FERM domain containing kindlin 1)
- IVNS1ABP (influenza virus NS1A binding protein)
- PTPRA (protein tyrosine phosphatase receptor type A)
- NSFL1C (NSFL1 cofactor)
- RGS1 (regulator of G protein signaling 1)
- TMEM230 (transmembrane protein 230)
- NOP56 (NOP56 ribonucleoprotein)
- SNX5 (sorting nexin 5)
- SNRPB (small nuclear ribonucleoprotein polypeptides B and B1)
- SOX9 (SRY-box transcription factor 9)
- PI3 (peptidase inhibitor 3)
- IGKV1-5 (immunoglobulin kappa variable 1-5)
- DEGS1 (delta 4-desaturase, sphingolipid 1)
- CYTL1 (cytokine like 1)
- SLC20A1 (solute carrier family 20 member 1)
- DNAJC12 (DnaJ heat shock protein family (Hsp40) member C12)
- CDS2 (CDP-diacylglycerol synthase 2)
- H2AZ1 (H2A.Z variant histone 1)
- SNRPB2 (small nuclear ribonucleoprotein polypeptide B2)
- INSM1 (INSM transcriptional repressor 1)
- CA12 (carbonic anhydrase 12)
- SPARC (secreted protein acidic and cysteine rich)
- CXCL14 (C-X-C motif chemokine ligand 14)

Gene list: BRD-K72636697_QL-X-138_MCF10A_3_h_1.11_um
